Set: Ulcerative Colitis C0009324 human GSE3365 sample 188
Species: Homo sapiens
Database: Enrichr library Disease Perturbations from GEO
Study: GSE3365
Set type: genes differentially expressed in disease samples or models against controls
Resource: http://www.ncbi.nlm.nih.gov/geo/

Up-regulated or higher (272):
ACTR2, ADIPOR1, ADM, ALAS2, ALDOA, ALOX5AP, ANPEP, ANXA5, AQP9, ARPC3, ATP5F1E, ATP5MG, ATP6V0C, ATP6V0D1, BASP1, BCL2A1, BEX3, BTF3, C5AR1, CA1, CALM2, CAPNS1, CAST, CCL2, CCL5,
CD14, CD37, CD3D, CD44, CD48, CD53, CD63, CD74, CD8A, CD93, CD99, CEBPB, CEBPD, CHCHD2, CHPT1, CHSY1, CIRBP, CLEC7A, CMPK1, CNBP, COX7A2, COX8A, CRTC3, CST3, CSTB,
CTNNB1, CTSL, CXCL2, CXCL8, CYAT1, DENND5A, DUSP1, DUSP6, EEF1B2, EEF1G, EEF2, EGR1, EIF3F, EIF3L, EMP3, ENO1, F13A1, FAU, FBXO7, FCER1G, FCGR3B, FOS, FOSB, FPR1, FTH1,
FTH1P5, FTL, FXYD5, FYN, G0S2, GAB2, GABARAP, GAPDH, GATAD2A, GNAS, GNG10, GNG5, GOLPH3, GPR183, GPSM3, GPX1, GSTO1, H1-10, H2AC6, H2BC12, H2BC21, H3C10, H3P6, HBD, HBG2,
HCAR3, HCLS1, HINT1, HLA-DPB1, HLA-DRB5, HLA-E, HNRNPA1L2, HSD17B11, HUWE1, ICAM3, IER2, IER3, IFI30, IFITM1, IFITM2, IFITM3, IFNGR2, IGHG2, IGK, IGKC, IGKV1OR2-108, IGL, IGLC7, IGLL3P, IGLV1-44,
IL1B, ITGB2, ITK, ITM2B, JAK1, JCHAIN, JUN, JUNB, KIAA0894, KLF4, LAPTM5, LDHA, LDHB, LEPROTL1, LIPA, LITAF, LOC652493, LRP10, LSP1, LTB, LYZ, MAFB, MAL, MAP3K7CL, MARCHF2,
MARCHF8, MBNL1, MIR21, MMD, MMP9, MNDA, MORF4L1, MXRA7, MYD88, MYL12B, NAMPT, NCF2, NCK2, NELL2, NFIL3, NINJ1, NPC2, NRGN, NUCLEOLIN, PABPC1, PARK7, PCBP1, PCNP, PF4, PGAM1,
PGK1, PKM, PLAUR, PLSCR1, POLR2G, PPBP, PPIA, PPP1R15A, PTDSS1, PTPRO, R3HDM4, RACK1, RAP1A, RAP2B, RFTN1, RGCC, RHOB, RHOG, RLIM, RPL11, RPL23, RPL28, RPL3, RPL30, RPL35A,
RPL36, RPL37, RPL38, RPL39, RPL4, RPL7A, RPLP1, RPLP2, RPS11, RPS12, RPS16, RPS18, RPS26, RPS3, RPS5, RPS9, RUFY1, S100A11, S100A12, S100A9, S100P, SAMSN1, SARAF, SAT1, SDCBP,
SELENBP1, SELENOF, SELL, SERPINB2, SGK1, SH3BGRL3, SH3YL1, SLA, SLC25A6, SLC2A3, SNCA, SNHG32, SOD2, SPARC, SPCS1, SRGN, SRSF9, SSR2, SUN2, TCF7, THBD, THBS1, TIMP1, TMBIM6, TMEM123,
TMEM176A, TMEM176B, TMEM258, TNFRSF1B, TOMM7, TREM1, TRIB1, TSPO, TUBA1A, TUBA1C, UBA52, UQCRH, UQCRQ, UXT, VCAN, VNN2, VOPP1, VPS51, YBX3, ZFP36, ZMIZ1, ZYX

Down-regulated or lower (328):
ABCF1, ACTB, ACTR3, ADD3, ADGRE5, AHNAK, AIF1, ANP32B, ANXA1, ANXA2, ARF1, ARGLU1, ARHGEF18, ARPC2, ARPC5L, ATF4, ATP6V0B, ATP6V1B2, ATP6V1G1, B2M, BHLHE40, BLCAP, BRD2, BTG1, BTN3A2,
CASP8, CBX6, CCNL1, CCNL2, CCT2, CD247, CD52, CDC25B, CDC40, CDC42SE1, CDK5RAP3, CELF2, CFAP20, CFL1, CHD1, CLEC2B, CLK1, CLK4, CMTM6, CNOT8, COLGALT1, COQ8A, COX6C, CTSS, CX3CR1,
CXCR4, CYBA, DAZAP2, DCP2, DDIT4, DDX1, DDX21, DDX39A, DDX3Y, DDX47, DDX5, DERL1, DHX15, DKFZP586I1420, DLST, DNAJA1, DNAJC2, DPM1, EAPP, EEF1A1, EIF1, EIF4A1, EIF4A2, EIF4H, EIF5,
ELF1, ELF2, EZR, FCN1, FGR, FOXO3, GCH1, GDI2, GGNBP2, GLRX, GLRX5, GMFG, GNLY, GOLGA8B, GOLGA8H, GSAP, GTF2B, GUSB, GZMB, GZMK, H3-3B, HBA1, HBB, HHEX, HK1,
HLA-A, HLA-B, HLA-DMB, HLA-DPA1, HLA-DQA1, HLA-DRA, HLA-DRB4, HMGB1, HMGN1, HMGN3, HNRNPA1, HNRNPA1P10, HNRNPH3, HNRNPK, HNRNPM, HSP90AA1, HSP90AB1, HSPA5, HSPA8, ID2, IDI1, IL10RA, ILF2, IP6K2, IRF1,
IRF8, IRS2, ISG15, IST1, KANSL2, KARS1, KDM3A, KIF5B, KLF6, KLRB1, KLRF1, KLRK1, LAMTOR5, LGALS2, LMO2, LST1, LY86, MAN2B1, MATR3, MCL1, MIR22HG, MKNK2, MS4A1, MS4A6A, MSL2,
MT2A, MTCH1, MXI1, MYL6, MYLIP, MYO1F, NAGK, NARS1, NBEAL2, NBPF10, NBPF14, NCOA4, NDUFS3, NFKB1, NFKBIA, NISCH, NOL11, NONO, NOP53, NOTCH2NLA, NPIPA1, NPM1, NR4A2, NXF1, NXT1,
OAZ1, OGA, OPHN1, PABPC3, PARP8, PELI1, PFDN5, PIEZO1, PITPNB, PJA2, PKD1P1, PLEK, PLEKHF2, PMAIP1, PMPCB, PNN, PNRC2, POLE3, PRF1, PRPF8, PSAP, PSMA3, PSMC2, PSMD6, PSME2,
PSMG2, PTGDS, PTMA, PTMAP5, PTP4A2, PTPN6, PTTG1IP, PUM1, QARS, RAB11FIP1, RAB5IF, RAN, RASGRP2, RBM22, RBM39, RGS2, RHOH, RIPK2, RNASET2, RNF114, RNF138, RNF139, RNH1, RPF1, RPL10,
RPL10A, RPL13A, RPL13AP6, RPL17, RPL21, RPL23A, RPL24, RPL34, RPL35, RPL36A, RPL36AL, RPL41, RPL6, RPL7, RPL8, RPL9, RPS15A, RPS19, RPS27, RPS27A, RPS3A, RPS4Y1, RPS8, RRAGC, RSL24D1,
RSRC2, RTRAF, RUNX3, S100A10, S100A4, S100A8, SATB1, SCO2, SEC24C, SELENOT, SERTAD2, SET, SETD5, SFPQ, SH2B3, SIK1, SIRT7, SLC25A3, SLC25A36, SLC30A1, SLC38A1, SLC38A2, SLC7A7, SLTM, SNRNP70,
SNRPB, SNRPD2, SREK1, SRSF3, SRSF5, SRSF6, SRSF7, STARD7, SUB1, SUCO, SUSD6, SUZ12, TARP, TCERG1, TCIRG1, TENT4A, TFRC, TKT, TMSB10, TNFAIP2, TNFAIP3, TOR1AIP1, TRAC, TRAF3IP3, TRAJ17,
TRGC2, TRIM13, TRIM22, TRMT5, TSC22D3, TXNIP, UBC, UBE2G1, UQCR10, USP3, USP7, USPL1, VAMP3, VAMP8, WARS1, WASHC2C, XPO1, YME1L1, YPEL5, YTHDC1, ZAP70, ZBTB1, ZBTB11, ZC3H11A, ZDHHC7,
ZFP36L2, ZNF207, ZNF706
